Set: Genes Down-Regulated In HD Vs Normal GPCs GSE105041
Species: Mus musculus
Database: Enrichr library HDSigDB Mouse 2021
Study: GSE105041
Set type: gene signatures collected for Huntington's disease research
Resource: https://www.hdinhd.org/

Genes (1652):
A1bg, A4galt, Aanat, Aatk, Abca2, Abca4, Abca7, Abcg1, Abhd1, Abhd14a, Abhd14b, Abhd17a, Ablim3, Abo, Acan, Accs, Ace, Ackr3, Acot1, Acot11, Acp5, Acsl6, Acsm5, Actn3, Acyp2,
Adam29, Adamts17, Adamts18, Adamts19, Adamts20, Adamts8, Adap1, Adap2, Adat3, Adck1, Adgb, Adgra1, Adgrb1, Adgrb2, Adgrb3, Adgrd1, Adgrg2, Adgrl1, Adgrl3, Ado, Adprhl1, Adrb1, Afap1l2, Agap2, Agbl3,
Agmo, Agt, Agxt, Ahcyl2, Ahrr, Aipl1, Ajm1, Ak5, Akap1, Akap7, Akt1s1, Alcam, Aldh16a1, Aldh1a3, Aldh5a1, Aldh8a1, Alpl, Amh, Amotl2, Amph, Angptl2, Angptl4, Angptl6, Ank3, Ankrd34a,
Ankrd35, Ankrd44, Ankrd55, Ankrd66, Ano2, Ano3, Ano5, Ano9, Antkmt, Anxa11, Aoah, Aoc2, Aoc3, Apbb2, Apcdd1, Apela, Apln, Aplnr, Aprt, Aqp1, Aqp2, Arc, Arfgef3, Arhgap15, Arhgap24,
Arhgap27, Arhgap44, Arhgap6, Arhgap9, Arhgef37, Arid3c, Arl2, Arl4a, Armc12, Armc3, Armh1, Arpp21, Arr3, Art5, Asb13, Ascl2, Ascl5, Asic1, Asic2, Asic4, Astn1, Astn2, Atoh1, Atoh7, Atoh8,
Atp13a5, Atp1a3, Atp2b2, Atp6v0a4, Atp6v0c, Atp6v0d2, Atp6v0e2, Atp6v1g2, Atp8b4, Avpi1, Axdnd1, Azgp1, Azin2, B3gnt7, B4galt6, Baalc, Baat, Bad, Baiap3, Bambi, Barhl1, Bcam, Bcan, Bcar1, Bcas1,
Bcl6, Bend6, Bex1, Bex3, Bex6, Bicdl1, Bin1, Birc7, Bmf, Bmp2, Bmp3, Bmp4, Bmp8a, Bmper, Bmyc, Bola2, Bop1, Borcs6, Brinp1, Brinp2, Brinp3, C1ql1, C1ql3, C1qtnf4, C4b,
C6, C8g, Cables1, Cabp5, Cabyr, Cacna1a, Cacna1c, Cacna1d, Cacna1e, Cacna1f, Cacna1g, Cacna1i, Cacna2d2, Cacna2d4, Cacnb2, Cacnb4, Cacng7, Cadm2, Cadm3, Cadm4, Cadps2, Calb1, Calca, Calcrl, Camk2a,
Camk2b, Camkv, Capsl, Card9, Carns1, Caskin1, Casq2, Catip, Cblb, Cbln2, Ccdc124, Ccdc13, Ccdc159, Ccdc170, Ccdc178, Ccdc198, Ccdc33, Ccdc60, Ccdc85b, Ccdc89, Cckbr, Ccl25, Ccl3, Ccnd1, Ccnd3,
Cct6b, Cd200, Cd247, Cd320, Cd36, Cdh10, Cdh13, Cdh18, Cdh20, Cdh22, Cdh23, Cdh3, Cdh5, Cdh7, Cdhr4, Cdk18, Cdkn1c, Cdr1, Cds1, Cebpa, Cend1, Cep126, Cers4, Cfap126, Cfap161,
Cfap221, Cfap299, Cfap43, Cfap45, Cfap47, Cfap52, Cfap53, Cfap57, Cfap61, Cfap65, Cfap74, Cfap77, Cfap99, Cftr, Cgn, Cgref1, Chad, Chadl, Chchd6, Chn2, Chrm1, Chrna3, Chrna4, Chrna9, Chst11,
Chst15, Chst8, Chsy3, Cimap1b, Cimap3, Cimip2b, Clcn4, Cldn11, Cldn9, Clec14a, Clec2l, Clec3b, Clic5, Clnk, Clrn1, Cltb, Cmtm1, Cmtm5, Cmtm7, Cmtm8, Cngb1, Cngb3, Cnp, Cnrip1, Cntn1,
Cntn3, Cntn4, Cntn5, Col16a1, Col20a1, Col23a1, Coq8a, Cox8c, Cpa5, Cpa6, Cplane2, Cplx1, Cplx3, Cplx4, Cpt1c, Crabp1, Creg2, Crhr1, Crtac1, Crtc1, Crx, Cryab, Crybb2, Cryga, Csf2ra,
Csmd1, Csmd2, Csmd3, Csrnp1, Ctla4, Cttnbp2, Ctxn1, Ctxn2, Cuedc1, Cux2, Cxcl5, Cxxc4, Cyb5d2, Cygb, Cyp11a1, Cyp1a1, Cyp1a2, Cyp24a1, Cyp39a1, Cysltr2, Daam2, Dab1, Dach1, Dach2, Dact3,
Dapl1, Dazl, Dbx2, Dcaf4, Ddit4l, Ddn, Ddx25, Ddx49, Deaf1, Def6, Deptor, Desi1, Dgcr2, Dgkb, Dgkg, Dgkk, Dhrs2, Diras2, Disc1, Dlec1, Dlgap1, Dlgap2, Dlgap3, Dlk1, Dlk2,
Dll3, Dmac1, Dmgdh, Dmrt2, Dmrta1, Dmrtc1a, Dmtn, Dnaaf3, Dnaaf6, Dnah12, Dnah2, Dnah6, Dnah9, Dnai3, Dnai4, Dnaja4, Dnajc12, Dnajc15, Dnajc6, Dnm3, Doc2a, Dock10, Dock3, Dock6, Dock8,
Dock9, Dohh, Dok6, Dpep1, Dph2, Dpp10, Dpp6, Dqx1, Drc7, Drd2, Dscam, Dsel, Dtna, Dtnbp1, Dtx4, Dus3l, Dusp15, Dusp16, Dusp19, Dusp2, Dusp23, Dusp26, Dusp6, Dusp7, Dvl1,
Dynlrb2, Dynlt5, Ece2, Ech1, Ecrg4, Eda, Edn3, Eef1a2, Eef2kmt, Efcab12, Efcc1, Efhc2, Efnb3, Egflam, Egr4, Ehd3, Eif5a, Elfn1, Elfn2, Elmo1, Elmod1, Eln, Elovl7, Emilin1, En1,
Endog, Enho, Eno4, Enpep, Enpp4, Enpp5, Enpp6, Entpd2, Epas1, Epb41l1, Epb41l2, Epb41l4a, Epb41l4b, Epha6, Epha8, Ephb1, Ephb3, Ephx2, Epn2, Erbb3, Erc1, Erc2, Erf, Esrp1, Esrra,
Esrrb, Etnk2, Etnppl, Ets2, Etv1, Etv2, Evi2, Evi2a, Evi5l, Exosc4, Exosc5, Extl1, Eya1, F10, F12, F5, Fa2h, Faah, Faim2, Fam131c, Fam135b, Fam163a, Fam167a, Fam174c, Fam181b,
Fam184b, Fam216a, Fam216b, Fam222a, Fam47e, Fam78a, Fam81b, Fam89a, Fasn, Fbll1, Fbp1, Fbxl15, Fbxl22, Fbxo15, Fbxo41, Fbxw4, Fbxw5, Fcgrt, Fcrla, Fcrlb, Fermt1, Fev, Fezf2, Fgf12, Fgf14,
Fgf8, Fhl1, Fip1l1, Flrt1, Flt3, Fmo2, Fndc10l, Fndc5, Foxd1, Foxd4, Foxl1, Foxo4, Frem3, Frmpd1, Frmpd2, Frmpd4, Fsd1, Fstl5, Fxyd1, Fxyd3, Fzd10, Fzd9, G0s2, Gab3, Gabarapl1,
Gabra3, Gabre, Gabrg1, Gabrr1, Gabrr3, Gal3st1, Gal3st2c, Gal3st3, Galnt13, Galnt15, Galnt3, Galnt9, Gas5, Gask1b, Gata2, Gclc, Gdf10, Gdf3, Gfi1b, Ggt1, Ghr, Gipc1, Gjb1, Gjc2, Gli1,
Glis1, Glra3, Glrb, Glud1, Gmnc, Gnai1, Gnal, Gnat1, Gnat2, Gnb1l, Gng13, Gng7, Gngt1, Gngt2, Gpc3, Gpld1, Gpm6a, Gpr101, Gpr150, Gpr151, Gpr155, Gpr156, Gpr158, Gpr160, Gpr17,
Gpr19, Gpr20, Gpr37, Gpr37l1, Gpr45, Gpr62, Greb1, Greb1l, Grem2, Grhl2, Grhl3, Gria2, Gria3, Gria4, Grid1, Grid2, Grik4, Grin2d, Grin3a, Grm1, Grm7, Grpr, Gsap, Gsg1, Gsn,
Gstm2, Gstm5, Gstm7, Guca1a, Gucy1a2, H2aj, H3c13, H3c2, Habp2, Haghl, Hcn2, Hcrt, Hecw1, Hecw2, Hey1, Hey2, Heyl, Hhatl, Hip1r, Hlf, Hmcn2, Hmga1, Hmx1, Hook1, Hotairm1,
Hoxa1, Hoxa13, Hoxa2, Hoxa3, Hoxa4, Hoxa5, Hoxa6, Hoxa7, Hoxd1, Hoxd3, Hoxd4, Hoxd8, Hoxd9, Hpse2, Hrc, Hrh3, Hrk, Hs3st1, Hspa1a, Hspa1b, Hspa1l, Hspa2, Hspb7, Hspb8, Htr1b,
Htr1f, Ica1, Id1, Id2, Id3, Ifi30, Ifitm10, Igsf1, Igsf11, Igsf9b, Impg1, Impg2, Inka1, Inpp1, Iqsec1, Iqub, Irag1, Irf6, Irx1, Irx2, Irx6, Isg20, Isl2, Ism1, Itga10,
Itga9, Itgb6, Itm2c, Jazf1, Jdp2, Jph3, Jph4, Kank1, Kank3, Katnal2, Katnb1, Kazald1, Kazn, Kbtbd8, Kcna2, Kcna3, Kcna4, Kcnb1, Kcnc2, Kcnc3, Kcnd2, Kcnf1, Kcng4, Kcnh6, Kcnip2,
Kcnj9, Kcnk1, Kcnk10, Kcnk4, Kcnn2, Kcnq1, Kcnq1ot1, Kcnq3, Kcns3, Kcnv2, Kctd8, Kdm4c, Kdr, Khdrbs3, Kif12, Kif13a, Kif17, Kif6, Kifc3, Kiz, Klf4, Klhl14, Klhl29, Klhl30, Klhl31,
Klhl32, Klrc1, Klrc2, Klrk1, Kncn, Kndc1, Kptn, Kremen2, Krt15, Ky, Kynu, Lactbl1, Lamc2, Lancl3, Ldb3, Lgi3, Lgi4, Lgr4, Lgr5, Lgr6, Lhfpl1, Lhfpl3, Lhx1, Lhx4, Lhx6,
Lhx9, Lims2, Lin28b, Lin7b, Lingo1, Lingo3, Lipe, Lkaaear1, Llgl2, Lmf1, Lmo1, Lmo2, Lmtk3, Lonrf3, Lpar3, Lrfn1, Lrfn4, Lrg1, Lrguk, Lrit1, Lrit2, Lrit3, Lrp1, Lrp1b, Lrrc26,
Lrrc46, Lrrc4c, Lrrc71, Lrriq1, Lrrk2, Lrrn1, Lrrn2, Lrrn4cl, Lrrtm1, Lrrtm3, Lrrtm4, Lsamp, Lst1, Lurap1, Luzp2, Lypd6b, Lysmd2, Mab21l1, Mab21l2, Macrod1, Macrod2, Maged1, Magi2, Magix, Mak,
Maml2, Map3k19, Map4k1, Map7d2, Mapk8ip1, Mapre3, Marchf8, Marveld1, Masp1, Matk, Matn1, Matn4, Mb, Mb21d2, Mboat4, Mcoln1, Mcrip1, Mcrip2, Mctp2, Mdga2, Metrn, Mettl24, Mgarp, Mgat2, Mgat4a,
Micos13, Mid1, Mid1ip1, Mif, Mindy4, Mir670hg, Mitf, Mlip, Mmp16, Mmp17, Mmrn1, Mnx1, Mog, Morn5, Mpg, Mpz, Mpzl1, Mrgprf, Mrpl12, Mrps18a, Ms4a7, Msx1, Mtg2, Mtln, Mtnr1a,
Mtss2, Mtus2, Mvb12a, Myh15, Mylip, Mylk4, Myo1g, Myo5a, Myo7b, Myom1, Myrf, Myrfl, Myrip, Nalcn, Nap1l2, Nap1l3, Nap1l5, Ncald, Ncam2, Ncdn, Nckap1l, Nckap5, Ndrg4, Ndst3, Ndst4,
Ndufb7, Ndufs7, Ndufs8, Neb, Necab2, Nefm, Neto1, Neu4, Neurl2, Neurod1, Neurod4, Nfasc, Nfatc1, Nfe2, Ngb, Ngef, Nhlh2, Nhlrc1, Nhlrc4, Nid2, Nim1k, Nipal2, Nkain1, Nkain4, Nkd1,
Nkd2, Nkx2-1, Nkx2-2, Nkx3-2, Nkx6-1, Nkx6-2, Nlgn2, Nlgn3, Nmb, Nme3, Nmral1, Noc4l, Nod2, Nomo1, Nop53, Nova1, Nppa, Npr1, Npr3, Npw, Nr0b1, Nr1d1, Nr1h4, Nr3c2, Nr4a1,
Nr4a3, Nr5a2, Nr6a1, Nrap, Nrg2, Nrl, Nsmf, Nsun5, Nt5c1a, Ntm, Ntng1, Ntng2, Ntrk1, Ntrk2, Ntrk3, Ntsr1, Nubp2, Nudt13, Nwd2, Nxnl1, Nxph1, Oaz3, Obsl1, Odad3, Odam,
Olfm3, Olfm4, Olig1, Olig2, Omg, Onecut1, Opcml, Opn5, Oprk1, Osbp2, Osgin1, Osr2, Ostn, Otogl, Otos, Otud7a, Ovca2, Oxld1, P2rx5, P2rx6, P2rx7, Pabpc5, Padi2, Palmd, Papln,
Pappa2, Paqr9, Parp8, Pax8, Pcare, Pcdh1, Pcdh10, Pcdh11x, Pcdh15, Pcdh17, Pcdh20, Pcdh7, Pcdhga10, Pcdhgb6, Pced1a, Pclo, Pcp2, Pcsk1n, Pcsk2, Pdc, Pde1a, Pde1b, Pde4a, Pde4b, Pde6g,
Pde6h, Pde7b, Pde8b, Pdf, Pdgfa, Pdzd2, Peak1, Pebp4, Pemt, Pex11g, Pex5l, Pgap4, Phf24, Phlda1, Phldb1, Phospho1, Phyhip, Pianp, Pid1, Pigq, Pik3r1, Pirt, Pitpnm2, Pitx3, Pkdcc,
Pkhd1l1, Pknox2, Pkp4, Pla2g4c, Pla2g7, Plaat1, Plag1, Plcb1, Plcl1, Pld1, Plekha6, Plekhb1, Plekhh1, Plekhh2, Pllp, Plp1, Plpp1, Plpp7, Plppr1, Plppr2, Plppr5, Plxdc1, Plxna1, Plxnb3, Pnma3,
Polr2e, Polr2f, Pomgnt2, Porcn, Pou4f2, Ppan, Ppargc1b, Ppef1, Ppfia3, Ppfia4, Ppfibp2, Ppl, Ppm1h, Ppp1r13l, Ppp1r14c, Ppp1r16a, Ppp1r16b, Ppp1r1a, Ppp1r42, Ppp2r2b, Ppp4r4, Prcd, Prdm11, Prdm12, Prdm6,
Prdm8, Prelp, Prex2, Prg4, Prickle3, Prima1, Prkce, Prkch, Prkcq, Prkg2, Prlr, Prnd, Prph2, Prr15, Prr29, Prr5, Prr7, Prrg1, Prrt4, Prss35, Prss56, Psca, Psd, Pstpip1, Ptch1,
Ptgdr2, Ptger1, Ptger2, Ptger3, Ptges, Ptges2, Ptn, Ptpn20, Ptprb, Ptprk, Ptpro, Ptprt, Pudp, Pusl1, Pwwp3b, Pxdc1, Qprt, Qtrt1, Rab11b, Rab24, Rab33a, Rab3b, Rab3c, Rab40b, Rab6a,
Rab9b, Rabac1, Rabgap1l, Rap1gap, Rap2a, Rapgef4, Rarb, Rasgef1b, Rasgef1c, Rasgrf1, Rasgrp3, Rasl10a, Rasl10b, Rasl11a, Raver1, Rax, Rbfox3, Rbmxl2, Rbp3, Rcan2, Rcsd1, Rcvrn, Rd3, Rdh10, Rdh12,
Reep6, Rell2, Reln, Repin1, Reps2, Rerg, Rex1bd, Rgmb, Rgr, Rgs19, Rgs7, Rgs9, Rgs9bp, Rhbdf1, Rhd, Rhoh, Ribc1, Ric3, Rilp, Rims2, Rims4, Rinl, Ripk2, Ripor3, Ripply2,
Rit2, Rita1, Rlbp1, Rmdn2, Rnd2, Rnf125, Rnf144a, Rnf144b, Rnf150, Rnf208, Rnf43, Rogdi, Ropn1l, Rora, Rp1, Rp1l1, Rpgr, Rph3al, Rpl21, Rpl3l, Rpusd1, Rs1, Rsph1, Rsph9, Rspo1,
Rtbdn, Rtkn, Rtn4rl2, Rundc3a, S100b, S1pr2, Sag, Samd10, Samd11, Samd5, Samd7, Samsn1, Sardh, Sash1, Sat1, Satb1, Saxo2, Scamp5, Scand1, Scarb1, Scarf2, Scfd2, Schip1, Scin, Scml4,
Scn1a, Scn2a, Scn7a, Sco2, Scrg1, Scube1, Scube2, Scx, Sdcbp2, Sdf2l1, Sec14l5, Selenom, Sema3d, Sema6b, Septin4, Serinc2, Serpine2, Serpini1, Serpini2, Sez6l, Sfmbt2, Sfrp2, Sftpa1, Sftpc, Sftpd,
Sfxn3, Sgcz, Sgk1, Sgsm1, Sgta, Sh3bgrl2, Sh3d19, Sh3gl2, Sh3kbp1, Sh3rf1, Sh3tc1, Shank3, Shc3, Shd, Shh, Shisa2, Shisa4, Shisa6, Shisa7, Shisa9, Shisal1, Shroom4, Siglecl2, Sirt2, Sirt4,
Six4, Six6, Skap2, Slc13a1, Slc13a2, Slc15a2, Slc16a10, Slc17a7, Slc17a8, Slc19a3, Slc1a1, Slc1a6, Slc1a7, Slc22a15, Slc22a17, Slc22a3, Slc24a2, Slc24a3, Slc24a4, Slc25a22, Slc25a23, Slc25a27, Slc25a41, Slc25a42, Slc26a11,
Slc27a6, Slc29a3, Slc2a13, Slc2a3, Slc30a2, Slc33a2, Slc34a3, Slc35f3, Slc38a4, Slc38a5, Slc43a2, Slc44a1, Slc46a3, Slc47a1, Slc52a2, Slc5a9, Slc68a1, Slc6a1, Slc6a11, Slc6a15, Slc6a2, Slc6a6, Slc6a9, Slc7a14, Slc7a5,
Slc7a8, Slc8a2, Slc8a3, Slc9a7, Slc9a9, Slco4a1, Slco4c1, Slit1, Slit2, Slitrk1, Slitrk2, Slitrk3, Slitrk5, Slpi, Smap2, Smarcd3, Smim10l2a, Smim11, Smim5, Smlr1, Snai1, Snap25, Snap91, Sncb, Sncg,
Sned1, Snhg18, Snhg8, Snph, Snx10, Snx22, Snx32, Sorcs3, Sostdc1, Sowahd, Sox10, Sox13, Sox14, Sox15, Sox18, Sox6, Sox7, Sox8, Spacdr, Spag17, Spag4, Spag6l, Spag8, Sparcl1, Spata2l,
Spata4, Spata6l, Spata9, Spatc1l, Spef1, Sphkap, Spink4, Spns1, Spns2, Spock1, Spock3, Spon1, Spry3, Spryd3, Spsb1, Sptbn5, Sptlc3, Sptssb, Srpx, Ssbp4, Ssc4d, St3gal5, St3gal6, St6galnac4, Stac2,
Stambpl1, Stard10, Stat5a, Steap1, Stk10, Stk32a, Stk32b, Stk32c, Stmnd1, Stoml3, Stx1b, Stx3, Stxbp5l, Sulf1, Sulf2, Susd4, Sv2b, Sybu, Syce1l, Syk, Syn1, Syn3, Syndig1, Syne1, Synpo2l,
Syp, Syt13, Syt15, Syt17, Syt2, Syt4, Syt6, Syt9, Sytl5, Tacr3, Taf4b, Tafa4, Tafa5, Taok3, Tbkbp1, Tbx10, Tbx2, Tbx20, Tbx6, Tc2n, Tcerg1l, Tcf7l1, Tcf7l2, Tdrd12, Tdrd6,
Tdrd9, Tec, Tecpr2, Tedc1, Tekt1, Tenm1, Tenm4, Tent5a, Tesk2, Tfap2a, Tfap2e, Tfeb, Tg, Tgfa, Tgm3, Thbs4, Thnsl2, Timm13, Tle6, Tll1, Tlr2, Tlr4, Tlx1, Tmc8, Tmcc2,
Tmcc3, Tmed1, Tmeff2, Tmem100, Tmem108, Tmem121, Tmem130, Tmem132b, Tmem132c, Tmem132d, Tmem143, Tmem144, Tmem145, Tmem151a, Tmem160, Tmem161a, Tmem163, Tmem169, Tmem175, Tmem176a, Tmem176b, Tmem198b, Tmem215, Tmem229b, Tmem235,
Tmem238l, Tmem240, Tmem252, Tmem266, Tmem37, Tmem47, Tmem59l, Tmem63c, Tmem74, Tmie, Tmod1, Tmprss3, Tmtc1, Tmub1, Tnfaip2, Tnfrsf21, Tnk2, Tnr, Tns1, Tns2, Tns3, Tom1, Tor2a, Tpbg, Tpd52,
Tpgs1, Tph1, Tppp, Tppp3, Traf3, Traf4, Trappc5, Trappc6a, Trdn, Tril, Trim29, Trim61, Trim67, Trpc5, Trpc6, Trpc7, Trpm3, Tshz2, Tslp, Tspan12, Tspan13, Tspan15, Tspan4, Tspan7, Tspyl2,
Ttc24, Ttc29, Ttc36, Ttll2, Ttll9, Ttyh1, Ttyh2, Tub, Tubb4a, Tulp1, Txndc2, Tyw1, Ubald1, Ube2e2, Ubxn10, Unc119, Unc13a, Unc13c, Unc5a, Unc5d, Unc80, Ush2a, Usp2, Usp54, Vav3,
Vax2, Vipr1, Vipr2, Vit, Vps37d, Vps9d1, Vstm2b, Vstm2l, Vstm4, Vsx1, Vsx2, Vtn, Vwa5b2, Vwc2, Vwde, Vxn, Wasf1, Wdfy4, Wdr18, Wdr25, Wdr38, Wdr49, Wdr72, Wfdc1, Wfikkn2,
Wif1, Wnt16, Wnt4, Wnt7b, Wt1, Xk, Xkr4, Xpnpep1, Ydjc, Yif1a, Yipf2, Ypel2, Zap70, Zbbx, Zbtb7c, Zc3h12b, Zcchc24, Zdhhc22, Zdhhc9, Zfand4, Zfp57, Zfr2, Zfyve28, Zmynd10, Znhit1,
Znhit2, Zpld1
